# CPC015 A375 6H-wortmannin-10.0

Organism: Homo sapiens
Source: Enrichr library LINCS L1000 Chem Pert
Set type: genes differentially expressed after treatment with a drug or compound
Resource: https://clue.io/

Up-regulated or higher (131):
- AAK1 (AP2 associated kinase 1)
- AASS (aminoadipate-semialdehyde synthase)
- ACACA (acetyl-CoA carboxylase alpha)
- ACSF2 (acyl-CoA synthetase family member 2)
- ACTB (actin beta)
- ACTL7B (actin like 7B)
- ADAT1 (adenosine deaminase tRNA specific 1)
- ADGRL4 (adhesion G protein-coupled receptor L4)
- AGL (amylo-alpha-1,6-glucosidase and 4-alpha-glucanotransferase)
- ANXA11 (annexin A11)
- APOB (apolipoprotein B)
- APOE (apolipoprotein E)
- APPBP2 (amyloid beta precursor protein binding protein 2)
- AQP1 (aquaporin 1 (Colton blood group))
- ARHGEF15 (Rho guanine nucleotide exchange factor 15)
- ARHGEF3 (Rho guanine nucleotide exchange factor 3)
- ARID1A (AT-rich interaction domain 1A)
- ARID5B (AT-rich interaction domain 5B)
- ART1 (ADP-ribosyltransferase 1)
- ASCL3 (achaete-scute family bHLH transcription factor 3)
- ATF2 (activating transcription factor 2)
- ATG10 (autophagy related 10)
- ATG9A (autophagy related 9A)
- ATP2C1 (ATPase secretory pathway Ca2+ transporting 1)
- ATP5F1D (ATP synthase F1 subunit delta)
- BAHCC1 (BAH domain and coiled-coil containing 1)
- BCL10 (BCL10 immune signaling adaptor)
- BRAP (BRCA1 associated protein)
- BRS3 (bombesin receptor subtype 3)
- BTBD3 (BTB domain containing 3)
- CAPN10 (calpain 10)
- CARMIL1 (capping protein regulator and myosin 1 linker 1)
- CASC3 (CASC3 exon junction complex subunit)
- CAT (catalase)
- CAV1 (caveolin 1)
- CAV2 (caveolin 2)
- CCDC106 (coiled-coil domain containing 106)
- CCDC22 (CCC complex scaffolding subunit CCDC22)
- CCDC6 (coiled-coil domain containing 6)
- CCDC81 (coiled-coil domain containing 81)
- CCND1 (cyclin D1)
- CD244 (CD244 molecule)
- CDKN2D (cyclin dependent kinase inhibitor 2D)
- CELF2 (CUGBP Elav-like family member 2)
- CEP76 (centrosomal protein 76)
- CFLAR (CASP8 and FADD like apoptosis regulator)
- CGGBP1 (CGG triplet repeat binding protein 1)
- CHRNA3 (cholinergic receptor nicotinic alpha 3 subunit)
- CHRNG (cholinergic receptor nicotinic gamma subunit)
- CLDN7 (claudin 7)
- CMAS (cytidine monophosphate N-acetylneuraminic acid synthetase)
- CNMD (chondromodulin)
- COX5A (cytochrome c oxidase subunit 5A)
- CRBN (cereblon)
- CSTF2T (cleavage stimulation factor subunit 2 tau variant)
- CXCR3 (C-X-C motif chemokine receptor 3)
- CXCR4 (C-X-C motif chemokine receptor 4)
- CYP4A11 (cytochrome P450 family 4 subfamily A member 11)
- DAZAP2 (DAZ associated protein 2)
- DCAF6 (DDB1 and CUL4 associated factor 6)
- DCUN1D4 (defective in cullin neddylation 1 domain containing 4)
- DERA (deoxyribose-phosphate aldolase)
- DIRAS3 (DIRAS family GTPase 3)
- DMD (dystrophin)
- DNAH3 (dynein axonemal heavy chain 3)
- DNTTIP2 (deoxynucleotidyltransferase terminal interacting protein 2)
- EDEM2 (ER degradation enhancing alpha-mannosidase like protein 2)
- EHD2 (EH domain containing 2)
- EIF1AX (eukaryotic translation initiation factor 1A X-linked)
- EIF4B (eukaryotic translation initiation factor 4B)
- ELAC2 (elaC ribonuclease Z 2)
- ELAVL1 (ELAV like RNA binding protein 1)
- EMC7 (ER membrane protein complex subunit 7)
- EMC8 (ER membrane protein complex subunit 8)
- EPHA3 (EPH receptor A3)
- ERAP1 (endoplasmic reticulum aminopeptidase 1)
- EVX1 (even-skipped homeobox 1)
- EYA2 (EYA transcriptional coactivator and phosphatase 2)
- FBXO9 (F-box protein 9)
- FERMT2 (FERM domain containing kindlin 2)
- FOXRED2 (FAD dependent oxidoreductase domain containing 2)
- GCLC (glutamate-cysteine ligase catalytic subunit)
- GHRHR (growth hormone releasing hormone receptor)
- GPC1 (glypican 1)
- GREM2 (gremlin 2, DAN family BMP antagonist)
- GTF2H2B (general transcription factor IIH subunit 2B (pseudogene))
- GUF1 (GTP binding elongation factor GUF1)
- H2BC8 (H2B clustered histone 8)
- HEG1 (heart development protein with EGF like domains 1)
- HLA-DRB4 (major histocompatibility complex, class II, DR beta 4)
- HLF (HLF transcription factor, PAR bZIP family member)
- HSD17B11 (hydroxysteroid 17-beta dehydrogenase 11)
- ITGAV (integrin subunit alpha V)
- KIF15 (kinesin family member 15)
- KIF5C (kinesin family member 5C)
- KLF3-AS1 (KLF3 antisense RNA 1)
- KXD1 (KxDL motif containing 1)
- LAMB4 (laminin subunit beta 4)
- LIMCH1 (LIM and calponin homology domains 1)
- MAMLD1 (mastermind like domain containing 1)
- MAP2K5 (mitogen-activated protein kinase kinase 5)
- MPC2 (mitochondrial pyruvate carrier 2)
- NOSIP (nitric oxide synthase interacting protein)
- NR0B1 (nuclear receptor subfamily 0 group B member 1)
- NR0B2 (nuclear receptor subfamily 0 group B member 2)
- NR3C1 (nuclear receptor subfamily 3 group C member 1)
- PAX4 (paired box 4)
- PKP3 (plakophilin 3)
- POLD4 (DNA polymerase delta 4, accessory subunit)
- PSMB5 (proteasome 20S subunit beta 5)
- PTK2B (protein tyrosine kinase 2 beta)
- PWP1 (PWP1 homolog, endonuclein)
- RAP1GAP (RAP1 GTPase activating protein)
- RUSF1 (RUS family member 1)
- SFRP1 (secreted frizzled related protein 1)
- SLC19A4P (solute carrier family 19 member 4, pseudogene)
- SORBS3 (sorbin and SH3 domain containing 3)
- SYK (spleen associated tyrosine kinase)
- SYNGR3 (synaptogyrin 3)
- TAOK2 (TAO kinase 2)
- TCERG1 (transcription elongation regulator 1)
- TGFB2 (transforming growth factor beta 2)
- TLCD3A (TLC domain containing 3A)
- TLL2 (tolloid like 2)
- TMCO1 (transmembrane and coiled-coil domains 1)
- TPI1 (triosephosphate isomerase 1)
- UTP25 (UTP25 small subunit processome component)
- VAV3 (vav guanine nucleotide exchange factor 3)
- WASHC3 (WASH complex subunit 3)
- ZNF451 (zinc finger protein 451)
- ZNF512B (zinc finger protein 512B)

Down-regulated or lower (85):
AAGAB, ABCC6, ABCC8, ADCY9, AK2, ANAPC5, ANK2, AOAH, ARHGAP25, ASS1, ATP6V0C, ATXN1, BATF, BCKDHB, C14orf93, CATSPERZ, CCL18, CD163, CHEK2, CHRNA4, CIB2, CLDN11, COPB2, CPOX, DGCR6L,
DHRS2, DPP6, EED, ELAVL4, ELSPBP1, F3, FASTKD1, FAT1, FOXK2, GABRE, GRM5, HLA-DMA, HSPH1, HUNK, IGSF3, IL12A, ITGA2, ITGB4, IVD, JMJD7, KIAA0509, KLK13, KNOP1, KRT31, LINC01565,
LPGAT1, LRRC15, MAPKBP1, MELK, NHLRC2, NIBAN1, NOX1, NPAS2, NPEPL1, NPRL2, NRAS, NRIP3, OR10J1, PARM1, PDLIM1, PIGB, PKLR, PPP2R5D, PRAMEF11, REEP4, RPA1, RREB1, SMC4, SMYD3, STAT5B,
TAF6, TAPBPL, TICAM1, WNT7A, WSB2, ZNF586, ZNF783, ZNF79, ZNHIT2, ZNHIT6
